BE-79-QU25_0.01uM
Homo sapiens, Harmonizome dataset NIBR DRUG-seq U2OS MoA Box Gene Expression Profiles

Dose=0.01uM, Emetine, Translation inhibitor targeting RPS14, RPS20 (Novartis, 10219)

Link: https://pubchem.ncbi.nlm.nih.gov/compound/10219
Set type: drug perturbation
Association: gene-drug perturbation associations by differential expression of gene following drug perturbation
Measurement: gene expression by RNA-seq

Increased expression (14):
- TUBB4B (tubulin beta 4B class IVb)
- TUBA1B (tubulin alpha 1b)
- UBC (ubiquitin C)
- ANXA2 (annexin A2)
- CCT3 (chaperonin containing TCP1 subunit 3)
- VIM (vimentin)
- CDC20 (cell division cycle 20)
- HSP90AB1 (heat shock protein 90 alpha family class B member 1)
- RUVBL2 (RuvB like AAA ATPase 2)
- UQCRQ (ubiquinol-cytochrome c reductase complex III subunit VII)
- NOP56 (NOP56 ribonucleoprotein)
- CCT5 (chaperonin containing TCP1 subunit 5)
- TUBA1C (tubulin alpha 1c)
- SNRPC (small nuclear ribonucleoprotein polypeptide C)

Decreased expression (1):
- CLPTM1L (CLPTM1 like)
